Organism: Homo sapiens
Source: Harmonizome dataset Tahoe Therapeutics Tahoe 100M Perturbation Atlas
Set type: drug perturbation
Association: gene-drug perturbation associations by differential expression of gene following drug perturbation
Measurement: gene expression by RNA-seq

Increased expression (100):
TM4SF1 PLOD2 AKAP12 NPM1 HSP90B1 SPTBN1 SRRM2 SAMD4A GAPDH THBS1 CRIM1 FMNL2 EEF2 CALM2 DYNC1H1 TPM3 KDM3A MACF1 HSPA5 EIF3A ZFAND3 CAVIN1 CALR QKI TRIO
HSPA8 PPP3CA GOLGA4 FLNA CFLAR DST STC1 RPS2 NRG1 BNIP3L PTMA APP HIF1A NFAT5 UBC NAP1L1 EGFR ACTG1 CANX KIF5B MYOF AHR ANXA1 COG5 RPS6
CCNL1 FGB RPS4Y1 RPL19 UBR5 TPT1 RPL4 IGFBP3 CSNK1A1 DDAH1 PPP6R3 HSP90AB1 ADM KLC1 CTNNB1 PAPOLA EIF4A1 STAU1 TRIP12 RASAL2 ITGA2 RPS27A AHNAK NCKAP1 FLNB
SPAG9 RPL38 STAT3 MAPRE1 KMT2A OGFRL1 ANKRD11 JAK1 S100A10 KMT2E NUP153 CALU KCNQ5 TGFB2 UAP1 SYNE2 FNBP1L BRD2 SYNCRIP NOB1 EIF5 EGLN1 SLC38A2 SUPT5H CLU

Decreased expression (100):
MT2A, PM20D1, ROBO2, GRAMD1B, HSP90AA1, EGR1, TMSB10, POTEF, PDE4D, FTH1, PABPC1, PITPNC1, CXCL8, HMGA1, RPL35A, RPLP1, LDHA, PTP4A1, RPL7, FAM107B, KYNU, MAP3K20, ATP5F1B, PKM, TUBB,
HNRNPA2B1, FTL, PHLDA1, YBX1, TAGLN2, RPS21, RHOA, RAD51B, PDLIM5, NR4A2, DOCK4, SHC1, HDAC9, TBC1D8, ECT2, CMIP, SVIL, CITED2, NHSL1, TUBA1B, TFPI2, ATP5F1A, LOC102724023, RPL23, EDIL3,
RPS20, NQO1, CYP1B1, LANCL1, NR4A1, RPS23, CYP24A1, P4HB, NFKBIA, PFN1, DEK, SMOC1, COX4I1, HMGB1, HNRNPA3, PABPN1, CENPE, RFFL, PLS3, OSMR, GNAI1, VDAC1, MORF4L2, NUP98, HNRNPD,
GPATCH2L, TOP2A, NUP58, TOMM20, EFNA5, NTN4, MCL1, ELOVL5, AGO2, RPL27, LRP10, PRDX1, S100A11, GLS2, GART, CCT6A, PABPC4, UBASH3B, NSRP1, RPS29, RSRC2, DCAF8, RRM2, SRGAP1, PPDPF

Gene list: Daptomycin_NCI-H2030
Daptomycin perturbation in NCI-H2030 cell line (Tahoe Therapeutics)
